Silenced gene: NRIP2
Species: Homo sapiens
Database: CM4AI KOLF21J CRISPRi Gene Perturbation Atlas, Harmonizome

Up-regulated genes (240):
NTN5, LMOD3, TFEC, ZNRD2, NLRP13, FEN1, SLC16A7, ADGRG1, LHX2, SIAH3, KLK4, VSX2, RCCD1, GDPD3, KCNK18, HTR3A, FAM25G, DCTD, ANAPC5, WFS1, PCDHA2, TRPM5, TMEM151A, EDNRA, ITGA1,
INSIG1, TEX36, ISL2, BAAT, LOC124901449, DLL4, DDB2, COXFA4L2, IZUMO3, SPEM1, AKNAD1, ARMC12, WDR38, MSANTD1, MS4A4A, MAGEC3, KCNRG, CFAP58, AOC1, POU4F1, DNAAF19, LRRC38, WDR59, ITGB2, H2BW2,
MYZAP, IL18R1, TNFSF10, KRT222, SH3GLB2, RMDN3, UPF1, KLLN, CNGB1, GREM2, NHLRC1, TEKT5, CD8A, IFITM10, GDPD5, CXCR6, FANCI, RGCC, EXOC1L, LRIT3, MOG, CAPZA2, IL4, MMP20, HBA1,
SPOPL, BPIFC, CEACAM20, CCDC154, EML2, CRYBA1, PHOSPHO1, ARHGAP9, LCNL1, EDDM3A, DRD2, EOMES, CD22, AMER3, ZSCAN5B, AKAP3, GJB4, BHLHA9, IDO2, TPH1, A3GALT2, GEMIN6, MANBAL, IFIT2, OR7A17,
CCL15, MOV10L1, EIF5A, ABRA, FAM161A, F7, ETFRF1, ZC3H8, SCNN1B, POU2AF1, SLA, PCDHGA9, ADAMTSL5, CCNO, SVEP1, MT1A, PRSS21, FAAP24, ARFIP1, VSTM2A, H3C12, EPCIP, THSD1, HBG2, SCNN1G,
GHRH, NLRP3, MAP1LC3C, FMO2, ANKK1, BCL2L15, SERINC4, IRX5, LCP2, PTGFR, S100G, CBX8, BRD3OS, SLC26A1, ADAM20, FBXO39, PROSER1, KDM4B, ASCL2, CCL20, BACH2, GPR35, PPBP, DUSP29, NDRG1,
LTB4R2, CTXND1, SLC39A5, HORMAD1, KL, BCCIP, UBC, ALX4, CFAP184, SPATA31A1, TSEN54, TMEM121, ACTG2, SPMIP10, SH2D7, SERPINA5, NSDHL, POF1B, H4C13, PRH2, OLFML3, CD8B, CYP21A2, FRAT2, LCT,
CR1L, SLC2A5, COMMD6, ZIM2, PDZD9, LY6G6D, ITIH1, PTPN7, RAB40AL, STYXL2, LOC114841035, LDB3, LCN1, H3-7, PLIN1, DMP1, SYNPO2L, SYTL4, NXF2, AQP3, TMEM203, NR5A1, P2RX3, NMT2, TSHZ1,
HP, TLR8, GJA5, COL6A5, LANCL3, IGFBP1, EFCAB9, CHRNA6, RFK, SH3TC2, CYP3A43, TSKS, RBM44, METTL9, DBH, MAGEB17, ERCC8, CCNB3, CXCL2, ETV7, EGR3, ZFTRAF1, LY6E, GP1BB, TPBGL,
ARMS2, FAM111B, RAET1E, CEP295NL, PDCD1, SOX18, UTS2B, CNTNAP3, C1QTNF9, CARD18, SEL1L2, GSG1, EHD3, ROPN1B, SGCA
